GSE163282 0 V 8 ASPIRIN HUMAN
Homo sapiens, Enrichr library RummaGEO DrugPerturbations 2025

Study: GSE163282
Set type: genes differentially expressed after treatment with a drug or compound
Resource: https://rummageo.com/

Down-regulated or lower (9):
HOXB13, ITGA9, IZUMO2, PRAC1, PRAC2, SFMBT2, SLC17A9, SPINK13, ST6GALNAC6
